Organism: Homo sapiens
Source: Enrichr library LINCS L1000 Chem Pert Consensus Sigs
Set type: genes differentially expressed after treatment with a drug or compound
Resource: https://maayanlab.cloud/sigcom-lincs/#/Download

Up-regulated or higher (248):
ABCB4, ACAN, ACSM3, ADAMTS1, ADCY3, ADD3, ADK, ADM, ADORA2B, AKR1B10, AKR1C1, AKR1C2, AKR1C3, AKR1D1, ALCAM, ANPEP, ANXA4, APOBEC3B, APOLD1, AREG, ARG1, ATF3, ATP10D, AUTS2, AZGP1,
BGN, BPI, BPIFA1, BTG1, C4BPA, C9, CALM3, CASP2, CASP4, CAV2, CBR3, CBS, CD248, CD55, CD69, CD83, CDC42SE1, CDH11, CDKN1B, CEACAM6, CEACAM8, CEP57, CHST15, CIT, CLCA2,
CLEC2B, CLEC3B, CLEC5A, CNPY3, COL6A2, COMMD8, COMT, CPB2, CRABP2, CRK, CSGALNACT2, CSRP1, CSTA, CTSO, CXCL2, CXCL8, CYP1A2, CYP2J2, CYP4B1, CYP4F3, DCK, DDAH1, DDX21, DIPK1A, DKK1,
DLC1, DLD, DNAJA3, DNAJB1, DNAJB9, DNAJC15, DNASE1L3, DSP, DYNLT1, ECM1, EEF1D, EIF5, EMP1, EMP2, ENC1, ENG, EPN2, EPS8, EREG, ETNPPL, FAP, FAR2, FCN3, FEZ1, FGB,
FGFR3, FGG, FKBP14, FTH1, FXYD5, GABRP, GALNT6, GCLM, GLIPR1, GLTP, GOT1, GPSM2, GPX2, GRAMD1C, GRB14, GREM1, GSTA1, GSTM3, GSTZ1, HABP2, HAL, HAS2, HGD, HMGN3, HMOX1,
HOPX, IGFBP4, INAVA, INPP4B, IPO13, ITGBL1, IVNS1ABP, JMJD6, JUP, KCNJ15, KLF2, KRT1, KRT15, KRT19, KRT5, LMO3, LPXN, LTBP1, LUM, MGP, MMADHC, MMP13, MMP7, MPC1, MPZL2,
MT1M, MXRA8, MYC, MYO1B, MYOF, NAMPT, NBPF10, NDNF, NDRG1, NOTCH3, NQO1, NR4A2, NREP, NRP1, NT5E, ODC1, ORM1, OSTF1, PAPSS2, PDE4B, PENK, PHACTR1, PKP1, PLCB1, PLIN2,
PLK1, PLS3, PMM2, PPT1, PROM1, PTS, PXDC1, RAB13, RAB25, RAI14, RBM3, RCAN1, RGCC, RGS16, RHOB, RSL1D1, RUBCNL, S100A8, S100A9, SC5D, SCARB2, SCG5, SCGB1A1, SDC1, SERPINB2,
SERPINB5, SFN, SFTPA2, SFTPB, SFTPC, SFTPD, SH3TC1, SH3YL1, SHB, SHROOM2, SIK1, SLC22A1, SLC38A2, SLC3A1, SLC5A6, SLC7A11, SMAGP, SORBS2, SPINK1, SRGN, SRP72, STC2, SUPT3H, SYT1, TACSTD2,
TFPI, TGFBR2, THBS1, TIMM9, TIMP3, TMEM45A, TPM4, TPSAB1, TPSB2, TREM1, TRIM16, TRPS1, TRPV2, TSC22D1, TSPAN13, TSPYL5, TXNRD1, UVRAG, VAT1, VPS28, VTCN1, YRDC, ZNF395

Down-regulated or lower (242):
ANKRD10, CDH2, CELSR2, SST, SLC16A1, CXCL9, SLC44A4, CLIC5, DRC9, SCD, TLN2, RAB3B, IL2RG, CAMK2N1, SPR, DEPTOR, IKZF1, SOD2, SOBP, NOX4, TESC, OXA1L, PSMD2, ZBED2, ID4,
SPON1, SORBS1, TMEM176B, BMP2, PEG3, PCSK5, LRIG1, CST2, NRCAM, FGL2, SLAMF7, CTSC, DES, FDXR, MYL4, IGF2BP3, KLHL41, DUT, C1QTNF3, ADIPOQ, ZNF264, MAP7, FOXN3, DPYSL2, RUNX3,
GPD1L, SERPINA1, RRAGD, GREB1, RNPEP, PDZK1IP1, ACTG2, NPY1R, RHOBTB3, PLAAT3, PSMB3, FSD1, CXCL11, PTGER3, IL32, CCR2, IGF1, SEMA3B, STC1, CILP, RUFY2, AIM2, GAS1, SLF2, ZNF217,
KDM5D, SCG2, RABAC1, PAFAH1B3, NUP107, STXBP2, ATP2A2, ARPP19, FZD4, TFF1, ANOS1, REEP1, ACTA1, CDKN1C, COL4A5, MEIS2, TM7SF2, CXCL5, IDO1, RTN3, UBE3B, MPPED2, CELF2, THBS4, AKAP12,
TLE1, SULT1C2, DLG5, SLC24A3, CTSW, NUP85, RARRES2, DSE, WT1, GATA2, KIF1B, DDX3Y, LARP4, TNIK, UBQLN2, HOOK2, CPM, FNDC3B, ACOT7, EIF1AY, PDGFRL, SLC6A8, ASS1, RARRES1, JPT1,
MAN1C1, PNMA8A, CLGN, KCND3, CHRDL1, TNFSF10, COLEC12, CXCL10, RPS4Y1, RBM34, NPEPL1, CDK4, PCNA, DHCR24, ZNF586, RNF167, NTS, RCBTB2, SRC, CCL8, PSMD3, MRPS16, CST3, EPB41L3, TFPI2,
BASP1, ARHGAP6, FKBP5, CLSTN2, NPY, TNNT1, NUSAP1, PLA2G2A, ELMO1, ZNF91, SFRP1, SEMA4D, FKBP1B, IL15RA, SERPING1, SMARCD3, OLFM1, HEATR1, LPCAT4, KLHL21, DCLK1, ITK, TPM2, ZNF304, HLA-DQA1,
NDUFS7, SGPL1, FZD2, PLAT, CHGB, DHRS2, TRIM36, ABLIM1, EIF5A, BSG, PBX1, TARP, FNBP1L, PRKCI, DHRS11, SYNM, CPD, HMGCS2, LCK, PDLIM3, SLC39A6, C1QB, PSAP, TNFSF13, IL6R,
FHL1, MTERF3, USP9X, BIRC3, MYBPC1, MKNK2, IGFBP5, ITM2A, LCP2, PDZRN3, EBI3, CXCL13, GALC, RERE, MLXIP, SPTBN1, RET, COL15A1, XK, LGR4, ACTC1, CSF2RB, B4GALT5, CLU, PDZK1,
IFRD2, NSDHL, SERPINA3, GOLGA8A, ETHE1, GOLM1, SNX1, GPX1, SLC38A1, FGFR1, HERC5, PRKAR2B, ACADVL, CSGALNACT1, FGF13, SUZ12, LRRN3

Gene set: KU-C103882
